# 24hr methimazole

Organism: Rattus norvegicus
Source: Enrichr library TG GATES 2020
Set type: genes differentially expressed in rat or human cells and tissues after a compound
Resource: https://toxico.nibiohn.go.jp/english/

Genes (642):
Aatf, Abcb1a, Abcb6, Abcc3, Abcc4, Abcc9, Abce1, Abcg5, Abhd8, Acaa2, Acaca, Dap, Ackr3, Acly, Acot4, Acp3, Acsm2, Acyp1, Adgre1, Ahsa1, Aimp2, AK3L2-PS, Akap5, Akap8l, Akr1c1,
Akr7a3, AKR7A5, Alas1, Aldh1a1, Aldh1b1, Aldh1l1, AMD2, Angptl4, Anp32b, Anxa7, Ap1s3, Apex1, Apmap, Apoa4, Apol7a, Aqp8, Por, Arhgap11a, Arpp19, Asf1a, Asf1b, Atad2, Atp2b2, Atp5if1, Atp6v0a1,
Atr, Aunip, Aurkb, B4galt1, BCL2A1A, Bcs1l, Bdh2, Bhlhe40, Blm, Bmf, Bub1, Bud23, C10h17orf58, C2cd2l, Ca2, Ca3, Cacybp, Carm1, Cavin3, Cbx5, Ccdc34, Ccdc43, Ccdc6, Ccn2, Ccnb1,
Ccne1, Ccne2, Ccno, Cct2, Cct3, Cct4, Cct5, Cct6a, Cct7, Cct8, Cd74, Cdadc1, Cdc20, Cdc25a, Cdc42ep3, Cdc45, Cdca5l1, Cdca7, Cdk2, Cdkn3, Cds2, Cdt1, Cenpf, Cenpk, Cenpn,
Cenpq, Cenpw, CGCT, Cgrrf1, Chaf1a, Chek1, Cited2, Cldn25, Clip2, Cmss1, Cmtm6, Cnn3, Col1a1, Col1a2, Col5a2, Comtd1, Coq10a, Cpt1a, Crat, Creg1, Crem, Cryl1, Cse1l, Csrp1, Ctf1,
Ctps1, Cxcl12, Cyfip2, Cyp2j4, Cyp2t1, Dab1, Dcakd, Dctpp1, Ddhd1, Ddx21, Dhcr7, Dio1, Dipk2a, Dixdc1, Dlgap1, Dlgap5, Dmgdh, Dnajc12, Dnajc9, Dnmt1, Dnph1, Dph3, Dscc1, Dtd1, Dtl,
Dtx3l, Dusp1, Dut, E2f1, E2f8, Eci1, Eef1d, Eef1e1, Efna1, Ehbp1, Elf1, Elovl5, Emg1, Enpp2, Entpd5, Epb41, Epha2, Ephx1, Epm2aip1, Erbb4, Esr1, Ethe1, Etv3, Exosc2, Exosc4,
Exosc5, Exosc8, Exph5, Extl1, Fabp5, Fancb, Fbn1, Fbxl5, Fbxo5, Fech, Fen1, Fga, Fgf1, Fgf21, Filip1l, Fmo5, Pfas, Foxa3, Foxn3, Frk, Gar1, Gart, Gask1b, Gbp2, Gbp7,
Gck, Gckr, Gclc, Gclm, Gde1, Ggta1, Gins1, Gins4, Glrx2, Glrx3, Glyatl2, GM4961, Gmnn, Gnl3, Gpat4, Gpatch4, Gpr108, Gsr, Gss, Gstcd, Gstm1, Gsta3, Gsta4, Gstm4, Gtf2h1, Gtf3a,
Gtpbp10, Gucy1b2, Gulo, H1f0, H2az1, H6pd, Hat1, Haus4, Haus7, Hdhd2, Heatr1, Helz2, Herpud1, Hibch, Hikeshi, Hirip3, Hltf, Hmgcr, Homer2, Hscb, Hsdl2, Hsp90ab1, Hspb1, Htatip2, Hyls1,
Id4, Ier3, Ifi27l2a, Ifrd2, Igfals, Igtp, Il1b, Il6r, Impdh2, Incenp, Inhba, Inhbc, Inhbe, Ip6k2, Ipo11, Ipo4, Ipo5, Ipp, Iqgap3, Irf2bp2, Irgm2, Irs3, Jam2, Jpt2, Jun,
Kdm5b, Kif18b, Kif20a, Kif20b, Kif21a, Kif23, Kif26b, Klf10, Klf9, Kmt2e, Knstrn, Kntc1, Krt6c, Krt87, Kxd1, Kynu, L2hgdh, L3mbtl2, Las1l, Lect2, Lgals8, Lgals9, Lgsn, Lin9, LOC100910973,
LOC100912602, LOC102550606, LOC134484068, LOC501038, LOC684841, Lox, Lrpprc, Lsm2, Lurap1l, Lyar, Mad2l1, Mafb, Map4k4, Marcks, MCHM2, Mcm3, Mcm4, Mcm5, Mcm6, Mcm7, Mcrip2, Mdc1, Med13, Mettl22, Mfsd2a,
Mgme1, Mgst2, Mid1ip1, Mif, Mims2, Mix23, Mmd, Mms22l, Mpzl2, Mrpl12, Mrto4, Mtap, Mtmr7, Mup4l1, MUP8, Mybl1, Myc, Myd88, Naa10, Naa40, Nacc2, Nap1l1, Nat8, Ncapd3, Ncaph,
Ncaph2, Ndc1, Ndufaf4, Nectin2, Nedd9, Nfat5, Nfe2l2, Nfia, Nfil3, Nherf1, Nif3l1, Nifk, Noc2l, Nol8, Nolc1, Nop2, Nop56, Nop58, Npas2, Npepl1, Nphp1, Nqo1, Nr0b2, Nr1d2, Nr1h4,
Nr1i3, Nr3c1, Nrep, Nrip1, Nsun2, Nt5e, Nucleolin, Nudcd2, Nup107, Nup155, Nup205, Nup210, Nup43, Nup85, Nup93, Nxt1, Oaf, Odc1, Onecut2, Oxnad1, Pabpc1, Pabpc4, Pak1ip1, Palm2akap2, Parp9,
Pbk, Pclaf, Pcna, Pcp4, Pcp4l1, Pdcd4, Pde4b, Pdgfrb, Pdk1, Pgrmc1, Phf6, Phf8, Phgdh, Phtf1, Pilra, Pim3, Pklr, Pla2g12a, Plek2, Plin2, Plk1, Plk4, Plpp2, Plxnc1, Pmm1,
Pno1, Pnrc1, Pola1, Pold1, Pold2, Pold3, Pole, Pole2, Polr1b, Rpa2, Polr1f, Polr3g, Ppih, Ppp1r26, Prdx6-ps2, Prex1, Prkcb, Prmt3, Prmt5, Prmt7, Proser2, Prps1, Prss32, Psat1, Psip1, Psma7,
Psmg2, Pter, Ptgr1, Ptprb, Ptprf, Pttg1, Pygl, R3hdm2, Rab34, Rangap1, Rangrf, Rapgef4, Rasgef1b, Rb1, Rbfa, Rbl1, Rbm34, Rcan2, Rcc2, Rchy1, Recql5, Reep6, Rell1, Retreg1, Rexo2,
Rfc2, Rfc3, Rfc4, RGD1559600, Rnf125, Rnf144b, Rnf170, Rpf2, Rpl18a, Rpl34, Rpl4, Rpl6, Rprm, Rps5, Rrm1, Rrp12, RT1-Da, Rtp3, S1pr1, Sack1d, Sapcd2, Saxo6, Scd, Scrn1, Sdf2l1,
Sdhaf3, Serpina4, Serpina6, Serpinh1, Setd4, Sez6, Sgk1, Sgpl1, Sh3bgrl2, Shmt1, Siva1, Ska1, Skil, Slbp, Slc16a7, Slc17a1, Slc17a3, Slc1a4, Slc20a1, Slc25a23, Slc25a25, Slc25a39, Slc25a51l1, Slc26a1, Slc28a2,
Slc34a2, Slc35e3, Slc38a3, Slc3a2, Slc43a1, Slc48a1, Slc6a6, Slc6a9, Slc9d1, Slco1a6, Slfn5, Smarca2, Smc2, Smc4, Snrnp48, Snrpd3, Snrpf, Snx10, Socs7, Sord, Sox4, Sox7, Spag9, Spc25, Spring1,
Srd5a1, Srsf4, Srxn1, St13, St6galnac3, Stac3, Stbd1, Stip1, Synpo, Tamm41, Tcea3, Tcf19, Tcp1, TCPM1, Tfrc, Tgfa, Thnsl1, Thop1, Timcc, Timeless, Timm21, Timm8a1, Tiparp, Tm2d3, Tma16,
Tmem140, Tmem14c, Tmem41a, Tmem97, Tnfrsf11b, Tnfrsf9, Tom1l2, Tomm5, Top2a, Topbp1, Trib1, Trib3, TRIM34B, Trim37, Trim5, Trpc2, Tsc22d1, Tsku, Tsr1, Ttc27, Ttc32, Tubb5, Tubgcp2, Txn1, Txnrd1,
Tyms, Ube2c, Ubxn1, Uchl3, Ugdh, Ugp2, Ugt2b1, Ugt2b34l1, Ugt2b7, Uhrf1, Umps, Usp1, Usp2, Vgll4, Vnn1, Vrk1, Vsig10, Wee1, Wfdc3, Wsb1, Xpo1, Xpo4, Xrcc6, Xtbd1, Ybx3,
Ywhaq-ps1, Zdhhc7, Zeb2, Zfp189, Zfp266, Zfp354a, Zfp367, Zfp36l1, Zfp385a, Zfp593, Zfp697, Zmynd19, Znrd2, Zwilch, Zwint
